Gene set: CPC006 HA1E 6H-thioridazine hydrochloride-10.0
Species: Homo sapiens
Database: Enrichr library LINCS L1000 Chem Pert
Set type: genes differentially expressed after treatment with a drug or compound
Resource: https://clue.io/

Up-regulated or higher (32):
PLS1 ENTREP3 EI24 SPEN TM4SF1 CCDC144A PTK2B KRT4 DKFZP434A062 CTF1 DTL BICD2 ENPEP GRIK1 GRID2 C2CD5 MLEC CREB3L1 TOX4 NTRK2 DVL1 SMC1A C5 MTCL1 CYP2W1
BHMT2 ZNF10 CHAC1 CA4 TBC1D1 COL1A1 ADH5

Down-regulated or lower (22):
ACKR4, CCNC, PRCP, CHD8, ZNF862, BLK, EED, NOP14-AS1, ASMT, PPP4C, C11orf71, ATP7A, ARID5B, BCAT1, REX1BD, CCDC59, GUCY1A2, TCERG1, HMGCS1, CHML, CHI3L1, FXYD5
